Animal Acute-On-Chronic Alcoholic Ddc GSE119953 2
Mus musculus, Enrichr library RNAseq Automatic GEO Signatures Mouse

Study: GSE119953
Set type: genes differentially expressed between conditions of a GEO RNA-seq study

Up-regulated or higher (250):
2010003K11Rik, 9030619P08Rik, 9130401M01Rik, Abcd2, Abi2, Abracl, Acap2, Acer3, Acnat2, Adam10, Adamts1, Adgrg2, Agl, Ahr, AI464131, Aldh1a1, Ankrd2, Anxa4, Anxa7, Ap1ar, Apaf1, Apoa4, Arel1, Arf2, Armcx3,
Arpc1b, Atf3, Atf6, Atg14, Atp10a, Atp9a, BC023829, BC025446, Bkgd, Brip1, C1galt1, C4bp, Casp8, Ccdc149, Ccdc88a, Ccr2, Cd300c2, Cd84, Cerkl, Chac1, Chil3, Chrm3, Clcn4, Clec1a, Clec4a2,
Clec4a3, Clip2, Cnmd, Cpne2, Crip1, Csrp3, Ctbp1, Ctsc, Cyld, Cyp2b10, Cyp2b9, Cyp2c29, Cyp2c37, Cyp2c50, Cyp2c53-ps, Cyp2c54, Cyp2c55, Cyp3a13, Cysltr1, Defb1, Dio1, Crp, Dnajc10, Dnajc3, Dntt,
E2f6, Enc1, Endod1, Erc2, Erp29, Etnk1, Fabp4, Fam110c, Fam241a, Fas, Fez2, Fgf21, Flot1, Fndc5, Frk, Fundc1, Fyb2, Galnt15, Gas6, Gdf15, Gimd1, Ginm1, Gm11892, Gm13607, Gm14324,
Gm14443, Gm15502, Gm16332, Gm379, Grin2d, Hacd4, Hddc3, Helb, Herc6, Hexd, HIST1H2AP, Hltf, Hmox1, Hook1, Hspa13, Ibtk, Icam1, Ifi27, Ifi27l2b, Impact, Insyn2b, Itga4, Ivns1abp, Jak2, Kcnj2,
Kctd12, Klf6, Ldha, Lfng, Lgals1, Lin7a, Lpgat1, Lrrc42, Ly9, Maged1, Mapre1, Pcm1, Mbl2, Mex3b, Mfsd2a, Mlec, Mtm1, Mup13, Mup17, Mup19, Mup20, Mup15, Mup9, Mvp, Mylip,
Myo9a, Ncald, Ncoa7, Ndrg1, Nrp2, Nxpe2, Osmr, P4ha2, Pak2, Pawr, Pdia4, Pdzrn3, Peg3, Pik3cb, Pim1, Plau, Plek, Pln, Plscr1, Pogk, Ppp1cc, Prelid2, Prg4, Prtn3, Psd4,
Psma5, Pter, Ptp4a1, Pygb, Rapgef2, Rhod, Ripk2, Rnf38, S100a4, S100a8, S100a9, Cd36, Sel1l, Serpina3m, Serpina7, Serpinb6a, Serpinb8, Sgpl1, Slc10a2, Slc12a4, Slc16a12, Slc17a1, Slc22a1, Slc22a26, Slc22a27,
Slc22a29, Slc23a2, Slc30a5, Slc37a1, Slc41a1, Slc7a7, Slc8a1, Slc9a6, Slfn4, Smox, Smpd3, Snx7, Socs3, Sp140, Spaca6, Spon2, Spopl, Spred1, Srrm4, Ssx2ip, St6gal1, Stbd1, Steap2, Stt3b, Stx11,
Suco, Sult1a1, Sult2a7, Sybu, Synj2, Tceal9, Tenm3, Tff3, Tfrc, Tlr4, Tm6sf1, Tmc6, Tmem98, Tnfrsf19, Tpd52, Trabd, Ubb, Ugt2b34, Unc5d, Vcam1, Vnn1, Vnn3, Wwtr1, Zfp964, Zwint

Down-regulated or lower (250):
Aadat, Aagab, Aass, Abat, Abhd14a, Ablim1, Ablim3, Acadsb, Acmsd, Acsl4, Adarb1, Adgrf1, Afmid, Ahsg, Aldh1b1, Aldh1l1, Aldh4a1, Alg8, Alpl, Angptl3, Ankrd33b, Apoc2l, Apom, Aprt, Arg1,
Arhgef37, Asl, Ass1, Tat, Atp5f1d, Atxn1, Atxn10, Aup1, BC029214, Bdh2, Bysl, C8b, Cadm4, Camk1d, Ccdc157, Cdk6, Cers2, Ciapin1, Cimap1b, Clic3, Clic4, Cluh, Cops7a, Coq8a, Cox15,
Cps1, Crcp, Cryl1, Cth, Cyp26a1, Cyp2c23, Cyp2c40, Cyp2c67, Cyp2c68, Cyp2c69, Cyp2c70, Cyp2d11, Cyp2d22, Cyp2d9, Cyp2f2, Cyp4a12a, Cyp4a12b, Cyp4v3, Cyp7b1, Dbt, Ddc, Ddt, Ddx39b, Dhrs3, Dll1,
Dlst, Dmd, Dmgdh, Dmxl2, Dnajc11, Gpt, Dph2, Ebp, Eefsec, Ehhadh, Eif2b3, Eif5a, Ethe1, Etnppl, Exoc7, Fam120a, Fam234a, Fam25a, Fau, Fbp1, Fbxw5, Fdxr, Fmn2, Fsaf1, Gabbr2,
Gapdhrt, Gas7, Gcat, Gcn1, Gls2, Gm29216, Gm2a, GM42641, Gm4956, Gnmt, Gns, Got1, Gpt2, Grk5, Gtf2e1, Gtf3a, Hal, Hectd2, Hemk1, Hgd, Higd2a, Hnf1a, Hpd, Hsd17b2, Hsd3b3,
Hsd3b5, Htra4, Igf1, Il17rb, Itih5, Ivd, Kcp, Kif13b, Lama3, Lancl1, Letmd1, Lpp, Lrfn3, Lyrm9, Med9, Mettl25b, Mfn2, Mif, Mpst, Mrps10, Mrps18b, mt-Co1, Mup-ps6, Mup12, Myh10,
Nars2, Nat10, Nat8, Nat8f5, Ndufa12, Ndufb10, Neb, Nop56, Notum, Nsmf, Nsun2, Nt5dc3, Nudt7, Obp2a, Ocel1, Os9, Oxa1l, Pah, Papss2, Patj, Pdcd11, Pde6g, Pdxk, Pgam1, Pgpep1,
Pitrm1, Plcg1, Ppat, Prkag2, Prodh, Proser2, Ptgds, Raet1d, Raet1e, Rhot2, Rnps1, Ropn1l, RP23-234F23.1, Rrp12, Rundc3a, Sardh, Scap, Sdr39u1, Selenbp2, Serpina1e, Serpinf1, Sf3b2, Sh3pxd2a, Simc1, Sirt7,
Slc13a2, Slc25a15, Slc25a39, Slc38a3, Slc47a1, Slc6a12, Smad9, Smyd2, Srd5a1, Srgap3, Stard5, Steap3, Stxbp5l, Sulf2, Sult5a1, Suox, Sympk, Tbc1d30, Tbrg4, Tgfb2, Timm50, Tle4, Tmem150a, Tmem25, Tmem266,
Tmem38a, Tmem63a, Tmx2, Tomm40, Trit1, Tspyl4, Tsr1, Tst, Ttc38, Ttc39c, Ttyh1, Ttyh2, Tuba8, Tufm, Ugt2b1, Ugt2b38, Uox, Upp2, Urad, Usp10, Wdr46, Wdr77, Whamm, Zfp112, Zfp672
